Organism: Homo sapiens
Source: Harmonizome dataset Tahoe Therapeutics Tahoe 100M Perturbation Atlas
Set type: drug perturbation
Association: gene-drug perturbation associations by differential expression of gene following drug perturbation
Measurement: gene expression by RNA-seq

Increased expression (100):
- NDRG1 (N-myc downstream regulated 1)
- ZSWIM6 (zinc finger SWIM-type containing 6)
- MT2A (metallothionein 2A)
- GRB10 (growth factor receptor bound protein 10)
- DTNA (dystrobrevin alpha)
- RPL23 (ribosomal protein L23)
- FAM13A (family with sequence similarity 13 member A)
- SAMD4A (sterile alpha motif domain containing 4A)
- SMAD3 (SMAD family member 3)
- FAM107B (family with sequence similarity 107 member B)
- ESYT2 (extended synaptotagmin 2)
- INTS6 (integrator complex subunit 6)
- ZMIZ1 (zinc finger MIZ-type containing 1)
- S100P (S100 calcium binding protein P)
- ANKRD11 (ankyrin repeat domain 11)
- HIVEP2 (HIVEP zinc finger 2)
- HNRNPC (heterogeneous nuclear ribonucleoprotein C)
- MT1E (metallothionein 1E)
- EPAS1 (endothelial PAS domain protein 1)
- STC1 (stanniocalcin 1)
- PPARD (peroxisome proliferator activated receptor delta)
- ABTB2 (ankyrin repeat and BTB domain containing 2)
- RIMKLB (ribosomal modification protein rimK like family member B)
- GLS2 (glutaminase 2)
- MKNK2 (MAPK interacting serine/threonine kinase 2)
- SPTBN1 (spectrin beta, non-erythrocytic 1)
- CRIM1 (cysteine rich transmembrane BMP regulator 1)
- ARRDC3 (arrestin domain containing 3)
- ABL2 (ABL proto-oncogene 2, non-receptor tyrosine kinase)
- CAMK1D (calcium/calmodulin dependent protein kinase ID)
- IFRD1 (interferon related developmental regulator 1)
- ATF3 (activating transcription factor 3)
- EZR (ezrin)
- SEC31A (SEC31 homolog A, COPII component)
- EGLN3 (egl-9 family hypoxia inducible factor 3)
- SLC2A1 (solute carrier family 2 member 1)
- FLNB (filamin B)
- FOSB (FosB proto-oncogene, AP-1 transcription factor subunit)
- PRSS8 (serine protease 8)
- CCNY (cyclin Y)
- ELL2 (elongation factor for RNA polymerase II 2)
- KDM5B (lysine demethylase 5B)
- NUFIP2 (nuclear FMR1 interacting protein 2)
- FOS (Fos proto-oncogene, AP-1 transcription factor subunit)
- PCSK5 (proprotein convertase subtilisin/kexin type 5)
- ERO1A (endoplasmic reticulum oxidoreductase 1 alpha)
- LMO7 (LIM domain 7)
- POLR2A (RNA polymerase II subunit A)
- PPP1R15A (protein phosphatase 1 regulatory subunit 15A)
- FGFR1 (fibroblast growth factor receptor 1)
- RBM39 (RNA binding motif protein 39)
- FOXO3 (forkhead box O3)
- RPL11 (ribosomal protein L11)
- RPL3 (ribosomal protein L3)
- SHB (SH2 domain containing adaptor protein B)
- NFKBIA (NFKB inhibitor alpha)
- B4GALT4 (beta-1,4-galactosyltransferase 4)
- CEMIP (cell migration inducing hyaluronidase 1)
- CTBP2 (C-terminal binding protein 2)
- SLCO4A1 (solute carrier organic anion transporter family member 4A1)
- MT1G (metallothionein 1G)
- P4HA1 (prolyl 4-hydroxylase subunit alpha 1)
- MORF4L2 (mortality factor 4 like 2)
- SRP54 (signal recognition particle 54)
- TIPARP (TCDD inducible poly(ADP-ribose) polymerase)
- JUN (Jun proto-oncogene, AP-1 transcription factor subunit)
- GPRC5A (G protein-coupled receptor class C group 5 member A)
- KYNU (kynureninase)
- IRS2 (insulin receptor substrate 2)
- SKP1 (S-phase kinase associated protein 1)
- EIF1 (eukaryotic translation initiation factor 1)
- HNRNPH1 (heterogeneous nuclear ribonucleoprotein H1)
- CEP44 (centrosomal protein 44)
- TIMP2 (TIMP metallopeptidase inhibitor 2)
- NEDD9 (neural precursor cell expressed, developmentally down-regulated 9)
- AKAP9 (A-kinase anchoring protein 9)
- RFX2 (regulatory factor X2)
- MT1M (metallothionein 1M)
- ARIH1 (ariadne RBR E3 ubiquitin protein ligase 1)
- FNBP1L (formin binding protein 1 like)
- FA2H (fatty acid 2-hydroxylase)
- RPS17 (ribosomal protein S17)
- GPCPD1 (glycerophosphocholine phosphodiesterase 1)
- MLF1 (myeloid leukemia factor 1)
- MXD1 (MAX dimerization protein 1)
- DDIT4 (DNA damage inducible transcript 4)
- ZC3HAV1 (zinc finger CCCH-type containing, antiviral 1)
- EEF2 (eukaryotic translation elongation factor 2)
- HILPDA (hypoxia inducible lipid droplet associated)
- ALDH1A3 (aldehyde dehydrogenase 1 family member A3)
- FAM53C (family with sequence similarity 53 member C)
- GNPDA1 (glucosamine-6-phosphate deaminase 1)
- CAPZA2 (capping actin protein of muscle Z-line subunit alpha 2)
- BZW2 (basic leucine zipper and W2 domains 2)
- PFKFB3 (6-phosphofructo-2-kinase/fructose-2,6-biphosphatase 3)
- CSGALNACT1 (chondroitin sulfate N-acetylgalactosaminyltransferase 1)
- ANO6 (anoctamin 6)
- LGMN (legumain)
- IGF2BP2 (insulin like growth factor 2 mRNA binding protein 2)
- GPBP1 (GC-rich promoter binding protein 1)

Decreased expression (100):
ASPH, GAPDH, ITGB1, MMP7, DCBLD2, VIM, DST, RTN4, LAMA4, IGFBP3, ENO1, LAMC2, HIF1A, TMSB4X, ITGA2, ITGA6, ACTG1, KRT19, ANXA2, POTEF, PTMA, S100A6, EFNA5, IFI27, ERC2,
CD2AP, S100A10, MAP1B, PTPN12, MAML2, APOL1, ALCAM, TOP2A, NPEPPS, ARPC2, NAMPT, SYNE2, TPM4, CTNND1, OSMR, AKAP13, PLAT, INPP4B, ACTN4, PARP14, NUCKS1, VCL, FNDC3B, EHBP1, PKM,
TPM1, RASAL2, BCL2L1, TM4SF1, STAT1, PDZD8, DSG2, PDLIM5, CDCP1, NRG3, ADAM9, BICC1, NRP1, NT5C2, MKI67, NFAT5, FUT8, FAM3C, KPNB1, HSP90B1, IFIT3, ACTR3, SLC38A1, BPTF, WWTR1,
STRN3, PGK1, SVIL, UBC, SEMA3A, ITPRID2, HMGA2, KTN1, SPATS2L, YWHAZ, CDK6, FRMD5, BMPR2, RSAD2, SAMD9, ARHGAP5, DPYD, RAD51B, SLC6A14, EPS8, ACTR2, IFI16, MYH9, EIF2AK2, KHDRBS1

Gene list: Diammonium Glycyrrhizinate_CFPAC-1
Diammonium Glycyrrhizinate perturbation in CFPAC-1 cell line (Tahoe Therapeutics)
